Set: CRCGN016_MCF10A.WT.HP_24H:B08
Species: Homo sapiens
Database: Harmonizome dataset Carcinogenome Chemical Perturbation Carcinogenicity Signatures
Description: 3,3',4,4'-tetrachloro-1,1'-biphenyl 31.81 um perturbation at 24 h in MCF10A.WT.HP (Carcinogenome)
Set type: small molecule perturbation
Association: gene-small molecule perturbation associations by differential expression of gene following small molecule perturbation
Measurement: gene expression by L1000 assay

Increased expression (17):
- RELB (RELB proto-oncogene, NF-kB subunit)
- SQOR (sulfide quinone oxidoreductase)
- AGR2 (anterior gradient 2, protein disulphide isomerase family member)
- GATA3 (GATA binding protein 3)
- ZMIZ1 (zinc finger MIZ-type containing 1)
- PPARG (peroxisome proliferator activated receptor gamma)
- INTS3 (integrator complex subunit 3)
- TPD52L2 (TPD52 like 2)
- ACAA1 (acetyl-CoA acyltransferase 1)
- SMIM40 (small integral membrane protein 40)
- BACE2 (beta-secretase 2)
- ANO10 (anoctamin 10)
- STAP2 (signal transducing adaptor family member 2)
- GADD45A (growth arrest and DNA damage inducible alpha)
- TBX2 (T-box transcription factor 2)
- CHI3L2 (chitinase 3 like 2)
- USP7 (ubiquitin specific peptidase 7)

Decreased expression (14):
- PRPF4 (pre-mRNA splicing tri-snRNP complex factor PRPF4)
- SLC35F2 (solute carrier family 35 member F2)
- BASP1 (brain abundant membrane attached signal protein 1)
- LSR (lipolysis stimulated lipoprotein receptor)
- PCCB (propionyl-CoA carboxylase subunit beta)
- IPO13 (importin 13)
- PPP2R5E (protein phosphatase 2 regulatory subunit B'epsilon)
- NVL (nuclear VCP like)
- HMG20B (high mobility group 20B)
- CCNB1 (cyclin B1)
- PPP2R3C (protein phosphatase 2 regulatory subunit B''gamma)
- SLC31A1 (solute carrier family 31 member 1)
- BSPRY (B-box and SPRY domain containing)
- CDC37L1 (cell division cycle 37 like 1, HSP90 cochaperone)
